Organism: Homo sapiens
Source: Enrichr library LINCS L1000 Chem Pert
Set type: genes differentially expressed after treatment with a drug or compound
Resource: https://clue.io/

Up-regulated or higher (48):
ABCA1 AGAP2 AK2 ALDOB AMZ2 ANKRD12 APOC4 ATG10 ATP2B2 ATP6V0C AURKA BBS4 BGN BHLHE40 C6orf62 CD81 CDC45 CDHR1 CDV3 CGRRF1 CLN3 CLN5 CREB1 CSNK1G1 DCUN1D4
DMAC2L DTL EID1 EP300 EPB41L2 ERLIN1 ESR1 FAS FN1 GAPDH GPC1 GRTP1 HADHA HSPH1 LOXL1 NXT1 PMM2 PTK2B SLC35F6 SPATA6 SYNGR3 TMEM267 ZNF287

Down-regulated or lower (34):
COPS8 ADK DDR2 KCNQ2 GM2A HFE AMDHD2 PTPRC PROM1 ACRV1 TAPBPL ARRB2 HAVCR1 TBC1D1 PPAT AP3S2 COPS7B FUBP1 HTR3A DPF2 TDRD3 CTTN CAPN10 GNAT1 IFNW1
WSB1 CALHM2 TGFBR2 COX7C CCDC30 ASPH PIGF ANXA7 DTX2

Gene set: CPC008 A375 6H-BRD-K83151319-10.0
